Kavain
Homo sapiens, Enrichr library LINCS L1000 Chem Pert Consensus Sigs

Set type: genes differentially expressed after treatment with a drug or compound
Resource: https://maayanlab.cloud/sigcom-lincs/#/Download

Up-regulated or higher (246):
PRPF4 TBC1D16 DPYSL3 PAH GREM1 MMACHC RHOD CASP2 STAP2 BMP6 NACC2 A1CF LDB3 SCD KRT23 PDLIM3 AKR1C2 COL10A1 SCGB2A1 PDZK1 AK4 PRR11 HSPB7 ADAM28 LTBP2
JPT1 MCCC2 FERMT1 NEBL NFKB2 PHLDA2 PLPP2 PEG3 CHODL TNNI1 WFDC1 BBX ITIH2 SNRPE MRPL58 IFRD2 LRRC15 STEAP1 GUCY1A1 KRT19 SREBF1 BIK ZNF652 UMPS TNNT1
MYL1 PERP CCNA2 MRPS28 SERPINB5 NR2F1 PLAU KCNN4 SYNJ2 CCND1 A2M LAP3 PLK1 RDX SDAD1 TSPAN8 ASPN SMPX TGFBR2 SELENOP RRP8 AZGP1 GRP CDV3 TGIF2
STXBP2 COL8A1 PC EIF2S3 MRPS33 TFF3 SCD5 WWTR1 MRPL39 RTN2 SPDEF TPBG USP13 MYBPC1 BGN FPGS KLHL23 MICAL2 RBBP4 SYNM METTL5 MEIS2 WDR7 NRCAM ACYP2
GLUD2 SPOCK1 LPP ASF1B CAP2 ENPP1 EMP2 NFIB SMAD3 POSTN ATP1A2 PLCL1 PUF60 AGO2 DOK5 CTNNB1 CANT1 RASGRP3 CAMK2N1 ERG SPON1 MGAT4B CRIP2 RELN TESC
OPHN1 NUP210 SERPINF1 SIGLEC15 LMCD1 GPX2 ALDH1A3 ACTN2 TM4SF1 BHLHE41 TTN MAOB CYP2J2 PRMT2 EIF5A CDCA3 MAPK1IP1L ERBB4 APOC2 ROBO1 TIMP3 SCGB1D2 VANGL1 JUP COLEC12
TSEN2 SULF1 TMPRSS3 SFRP4 WWC1 PTBP3 AOC1 HSPA1A RNF43 DNAJA3 THBS1 MAP7 PFN2 PALMD CCL2 TRIM29 VCAM1 MAB21L2 RBP1 TBC1D9 FST LCN2 ATP2A2 DES SPIN1
GINS2 COX5A CASQ2 COMP COL11A1 HNRNPL CPE MAMLD1 EPPK1 FGFR4 RRM1 COL3A1 FANCL IRX5 SERPINA7 CDKN1C THBS2 PLN SRSF10 IL17RB BSPRY TMEM204 KRT8 TXN MISP
POLE2 MRPL15 EPB41L4B MIS18A MYLK SEMA4C ITGA6 ZW10 NPIPB3 MAPT NQO2 TRPS1 TNC TXNDC9 SLC12A2 MRPS16 TCTN2 ARMC8 DSP CXCL9 TUBA4A COL9A2 AKR1C1 IFI6 SLC27A2
HMG20B SOX2 NUP85 RPS6KA3 TPM2 HJURP SEMA6A ARPP19 SSR3 NTM RNH1 NFAT5 PDLIM5 FASN ADIRF HEY1 SAMD4A MYH11 EHBP1L1 CKM COX7A1

Down-regulated or lower (246):
ABL1 ACAP2 ACSL5 ADA ADAM10 ADGRG2 ADM AFF1 AHCYL2 ALDH1A1 ALDH1A2 ALDH2 ALDH3B1 APLP2 APMAP APOBEC3A AQP9 ARC ASAH1 ASNS ATF3 ATP6AP2 ATP6V1D B4GALT5 BCAP31
BLVRB BUD31 C5AR1 CA12 CAV1 CAV2 CCNB1IP1 CD300A CD40 CD55 CD69 CDH1 CDK5RAP3 CDKN1A CDR2 CDS2 CEACAM6 CEACAM7 CFD CHAC1 CHI3L2 CHIC2 CHMP2A CHST7 CLCA2
CLCA4 CLIC3 CLTC COL6A2 CPM CRABP2 CRCT1 CRISP3 CRNN CTSC CXCR2 CYP1B1 DDIT3 DDIT4 DDX3X DNMBP DNTT DPM3 DRC9 DSTN DUSP5 EFEMP1 EIF2AK3 ELP5 EMP1
ENO2 EPS8 FAM3C FAR2 FBLN2 FBXO46 FCGBP FCGRT FGG FGR FSD1 FZD7 G6PD GABARAPL1 GALC GALNT12 GALNT14 GANAB GEM GLRX GLUL GNA15 GNG11 GNPTAB GRK5
GSTA4 GSTP1 GULP1 GYPC HERC5 HK2 HLA-B HLA-C HLA-F HMOX1 HOPX HOXC6 HSPA6 HYOU1 IDH1 IFI16 IFT57 IGF2R IGFBP6 IL1R2 IL2RG ITM2C JAG1 JMJD6 KDM6A
KLF4 KMO KRT1 LAMA2 LAPTM4A LARP6 LCP1 LIMA1 LY6D MAGEB2 MAGED1 MAP3K7CL MBOAT7 ME2 MFAP4 MMP7 MUC4 MXRA7 NAMPT NAPA NCAM1 NDRG3 NEDD9 NKX2-1 NLRP2
NMB NOTCH2 NR0B1 NRGN NRN1 NUCB1 OAT OFD1 OPN3 OS9 OSER1 OSR2 P2RY14 P3H2 PAEP PBXIP1 PCOLCE2 PDGFRA PDLIM2 PER1 PFKM PI3 PIP5K1B PLBD1 PLPP3
PLTP PMM1 PMM2 PPP1R15A PPP2R5E PRKCZ PRSS12 PRSS3 PTGER4 PTPN13 PYCR1 RAB7A RABAC1 RASGRP1 RBPMS RCBTB2 RELB RETREG1 RGS1 RGS4 RIMS3 RNF167 RNMT RRBP1 S100A12
S100A7 S100A8 S100A9 SALL1 SCAND1 SCN3A SERPINB2 SERPINB3 SFRP1 SFTPD SLC19A2 SLC1A1 SLC27A3 SLC2A3 SLC2A5 SLC39A14 SLC7A5 SLIT1 SLPI SMPDL3A SNX13 SPINK2 STARD3 STC1 SUN1
TAX1BP3 TBC1D31 TCF7L1 TCTA TFPI2 TLE4 TMEM100 TMEM243 TMEM255A TMPRSS2 TNXB TRPA1 TSPAN13 UAP1 UBA1 UBE2A UBL3 UST VLDLR YME1L1 ZNF586
